# BRD-K98140933

Organism: Homo sapiens
Source: Harmonizome dataset LINCS L1000 CMAP Chemical Perturbation Consensus Signatures
Set type: small molecule perturbation
Association: gene-small molecule associations by differential expression of gene following small molecule perturbation
Measurement: gene expression by L1000 assay

Increased expression (211):
DHX15, DUT, ZNF184, CDYL, HMGXB4, MORF4L1, PIGB, PLXNC1, CLDN1, NOL11, PPWD1, ATP10B, SLC34A1, PPIP5K2, MTERF3, CEP63, TOGARAM1, MEST, BLTP3B, QTMAN, MEX3C, MINDY3, ZNF140, TAF2, GAS2,
AMACR, STAG1, TES, KCMF1, CEP192, DTWD1, ANGEL2, CPN2, N4BP1, SPDL1, NBN, SOCS5, ZNF770, XRCC4, APOBEC3A, GPATCH2, PBK, ATRNL1, FETUB, MED20, CCL16, SKIC3, CSNK1G3, PTPRD, GIN1,
SLAMF7, ALG5, SAYSD1, COQ2, TXNDC15, ICE2, H2BC12, CACNA2D3, TAF1A, MAN1A2, TRPC4, CYP7A1, DET1, ARGLU1, RFC3, KIF5B, ZZZ3, BASP1, TTC33, CDH8, SLCO1B1, IL12B, SLC38A4, SNAI2, NCAPG2,
OTC, MSH3, TRMT13, TMA16, RRP15, POLD3, TTC27, AFG2B, MIA2, C1orf174, TMED7, ZNF202, RWDD3, UQCRB, CALCA, CFHR5, SIAH1, F13B, MAPK6, DNAJC24, FKTN, GABRR2, CDH9, RAB23, SMYD3,
HOXA10, UQCRFS1, E2F8, C9orf40, ARB2A, BMAL2, STRN3, BORA, LARS2, FAS, MEIS2, ATP8A2, MRPS18C, ATP11B, H2AZ1, RTRAF, MCF2, PARPBP, ABCA6, TEFM, TUBGCP3, LECT2, PFDN1, RAD51, SKA1,
FERRY3, USP25, CAPZA1, RAD17, TTC31, ZNF33B, CHRM3, FBXL4, CXCR2, KLF12, POLI, TXNL1, AADAC, OR6A2, TIPIN, POLR3B, AKAP8, ATF1, RAB11FIP2, ACP3, ATXN10, MTX2, UTP25, TRPC3, COPS2,
AZI2, CCDC88C, RTF1, CKAP2, DNAAF2, TASOR, PNOC, SESN1, TBCCD1, SMAD4, CENPQ, ZNF280D, ZNF148, SUCLG2, MTMR2, HAS2, TSBP1, ELF2, CLK4, TDP2, AFDN-DT, HSD11B1, YTHDC2, CLPX, ZFP64,
HSD17B1, RAB33B, SCN11A, FARS2, FASTKD2, ZWILCH, EVI5, RNF138, EEF1E1, LILRA1, PALS1, NCKAP1, FAM114A2, MAP4K5, ADH6, MICU2, SHISAL1, EXO5, KCNB2, CFHR4, FAM149B1, ZFAND1, YARS2, ULK2, MLH3,
UPF2, TMPO, CDC6, PARP2, KIF23, RCBTB2, PRR15L, ZFR, NEDD4, IL7, SPG11

Decreased expression (182):
FKBP4 MT1F CIB1 ENTREP1 MT1HL1 LGALS9 RND2 SLC35A2 NUDC NHERF1 PLP2 AP1B1 MT1H PRR13 SULT1A2 AHSA1 PLOD3 ZER1 CABIN1 MMP15 HSPB1 SOD1 MIR9-1HG TIMP4 BCR
TUFM CCL2 CSNK1D UCP2 POR MGP GGT5 SPINT2 MT1G GLUL INPP5J RALY TMEM51 VPS9D1 HIVEP2 ATP1B2 RETSAT HIPK2 HECTD3 SLC22A5 MT1X GGA2 ACACA GGTLC1 SLC16A10
AQP1 SNF8 HIP1R IQSEC2 CLSTN3 TNK2 SFXN3 PHKA1 GLOD4 POU6F1 RGS16 SLC25A1 ALPG RNF24 PDHA1 SNTA1 CLN3 EZR ELMO3 SOCS1 WAS FCGBP AP3B2 IKBKE NSFL1C
KATNB1 PPME1 TMBIM6 SPACA9 PTK2B APLP2 FANCA CS SULT1A1 DRC4 ANKZF1 OMG RNF40 PRPF8 SLC16A6 ALDOA HLA-DQB2 SEL1L3 CHMP1A ACO1 PLEKHB1 APOD MAP4 UBA1 CWC25
AP5Z1 MAPT CDK16 PRDX1 CALCOCO2 IGLL1 SH3BGRL3 ATP6V0E2 CLCN7 ACD THRA G6PD CPT1A EPCAM RAP1GAP ABCA3 STX4 PSMB4 INPP5K AP1G2 PSMC4 PNPLA2 IPPK TRAF3IP2 KLHL25
ZDHHC11 GRIA1 NOD1 IPO13 EGF DEPP1 TREML2 ACOT11 BCAP31 RAD9A FLAD1 SAMD14 EEF1A2 APOE UBE2O COQ8A TNXB FGF1 TSPO GRIN2C NTRK2 ATP8B2 NALF2 TMEM120B PLOD1
ECM1 TERF2 TIMP2 GLB1L2 SZT2 PLXNA3 MSX1 AZGP1 HPCAL1 CCT3 KRT3 MED12 HMGA1 LGMN SGK2 USP36 PLCH1 RAB27A LPAR2 REEP2 NCKAP1L DLG3 STIP1 ATP6V0D1 HRK
RASGRF1 RASL10A GMIP GSDMB SMARCD2 TMBIM1 UXS1
